Organism: Homo sapiens
Source: Harmonizome dataset Carcinogenome Chemical Perturbation Carcinogenicity Signatures
Set type: small molecule perturbation
Association: gene-small molecule perturbation associations by differential expression of gene following small molecule perturbation
Measurement: gene expression by L1000 assay

Increased expression (39):
- E2F2 (E2F transcription factor 2)
- BCL7B (BAF chromatin remodeling complex subunit BCL7B)
- TSEN2 (tRNA splicing endonuclease subunit 2)
- TIAM1 (TIAM Rac1 associated GEF 1)
- ACAA1 (acetyl-CoA acyltransferase 1)
- HDGFL3 (HDGF like 3)
- P2RY1 (purinergic receptor P2Y1)
- ZNF460 (zinc finger protein 460)
- MTUS2 (microtubule associated scaffold protein 2)
- CDKN2D (cyclin dependent kinase inhibitor 2D)
- RPP38 (ribonuclease P/MRP subunit p38)
- CERK (ceramide kinase)
- PECR (peroxisomal trans-2-enoyl-CoA reductase)
- SNRPN (small nuclear ribonucleoprotein polypeptide N)
- RCAN3 (regulator of calcineurin 3)
- GPR88 (G protein-coupled receptor 88)
- CCDC70 (coiled-coil domain containing 70)
- SUV39H2 (SUV39H2 histone lysine methyltransferase)
- ROS1 (ROS proto-oncogene 1, receptor tyrosine kinase)
- MYH13 (myosin heavy chain 13)
- TUBA8 (tubulin alpha 8)
- USP2 (ubiquitin specific peptidase 2)
- SKI (SKI proto-oncogene)
- ATXN7L1 (ataxin 7 like 1)
- GPR6 (G protein-coupled receptor 6)
- LILRA1 (leukocyte immunoglobulin like receptor A1)
- TUBGCP5 (tubulin gamma complex component 5)
- SPATA31C1 (SPATA31 subfamily C member 1)
- CPLX2 (complexin 2)
- FBXO22 (F-box protein 22)
- HMHB1 (histocompatibility minor HB-1)
- TIMM8A (translocase of inner mitochondrial membrane 8A)
- PNMA2 (PNMA family member 2)
- HTR5A (5-hydroxytryptamine receptor 5A)
- POU3F4 (POU class 3 homeobox 4)
- TMPRSS15 (transmembrane serine protease 15)
- CACNB4 (calcium voltage-gated channel auxiliary subunit beta 4)
- FBXO24 (F-box protein 24)
- PLAGL2 (PLAG1 like zinc finger 2)

Decreased expression (23):
HMG20B ACOT9 ISOC1 CCNB1 CCNB2 HAT1 CD44 CTNND1 MSN TLCD3A CCL22 MICALL2 MFSD12 LOC127933115 APOO PIP5K1C MT2A RAI1 HSPA1A ALAS1 XPNPEP1 ABCA7 NME3

Set: CRCGN017_MCF10A.WT.HP_24H:F21
o,o-diethyl o-(4-nitrophenyl) thiophosphate 11.33 um perturbation at 24 h in MCF10A.WT.HP (Carcinogenome)
